CPC007 A549 24H-BRD-K30647638-10.0
Homo sapiens, Enrichr library LINCS L1000 Chem Pert

Set type: genes differentially expressed after treatment with a drug or compound
Resource: https://clue.io/

Up-regulated or higher (23):
- AGRN (agrin)
- ARL4C (ARF like GTPase 4C)
- BCL7A (BAF chromatin remodeling complex subunit BCL7A)
- C6orf62 (chromosome 6 open reading frame 62)
- CCN4 (cellular communication network factor 4)
- CEP85 (centrosomal protein 85)
- CIZ1 (CDKN1A interacting zinc finger protein 1)
- CLNS1A (chloride nucleotide-sensitive channel 1A)
- COMT (catechol-O-methyltransferase)
- CREB1 (cAMP responsive element binding protein 1)
- DEXI (Dexi homolog)
- DPM3 (dolichyl-phosphate mannosyltransferase subunit 3, regulatory)
- FKBP4 (FKBP prolyl isomerase 4)
- GOLGB1 (golgin B1)
- LDB3 (LIM domain binding 3)
- MACROH2A1 (macroH2A.1 histone)
- NUBP2 (NUBP iron-sulfur cluster assembly factor 2, cytosolic)
- PLSCR4 (phospholipid scramblase 4)
- PPARG (peroxisome proliferator activated receptor gamma)
- RTN2 (reticulon 2)
- SH3BP5 (SH3 domain binding protein 5)
- SNCA (synuclein alpha)
- TMEM267 (transmembrane protein 267)

Down-regulated or lower (63):
ACO2, ADARB1, ADCK2, ADRB3, AJAP1, AK2, AKAP13, AP3S2, APRT, BCL6, BNIP3, BRD3OS, CCND2, CD163, CD3E, CD44, CDK16, CLCN7, COPS7B, COPS8, CSF2RA, CXCR5, DCAF11, ECPAS, EI24,
ERO1A, ETS1, FUBP1, GM2A, GNB2, HMOX1, IGHM, IPPK, ITGB1BP1, JAG2, KDM6A, KLHL20, LSM14A, MARS1, MEAK7, MOG, MPP3, MYC, NALF2, NAV2, NCKAP1, NFKBIB, NPEPL1, NRG1, PCNA,
PHC1, PKLR, PLA2G2E, REEP4, RELB, RPA1, RREB1, SMYD3, TAF4, TBX10, TG, TRAM2, UCP3
